Organism: Homo sapiens
Source: Enrichr library LINCS L1000 Chem Pert
Set type: genes differentially expressed after treatment with a drug or compound
Resource: https://clue.io/

Up-regulated or higher (21):
- ADCY2 (adenylate cyclase 2)
- ALDH18A1 (aldehyde dehydrogenase 18 family member A1)
- BICD2 (BICD cargo adaptor 2)
- CLPP (caseinolytic mitochondrial matrix peptidase proteolytic subunit)
- CNMD (chondromodulin)
- COL4A3 (collagen type IV alpha 3 chain)
- CYP2W1 (cytochrome P450 family 2 subfamily W member 1)
- DYNC2LI1 (dynein cytoplasmic 2 light intermediate chain 1)
- ERG28 (ergosterol biosynthesis 28 homolog)
- FAM149B1 (family with sequence similarity 149 member B1)
- FOXC2 (forkhead box C2)
- FTSJ1 (FtsJ RNA 2'-O-methyltransferase 1)
- GAPDH (glyceraldehyde-3-phosphate dehydrogenase)
- GPD2 (glycerol-3-phosphate dehydrogenase 2)
- HNRNPH2 (heterogeneous nuclear ribonucleoprotein H2)
- MVB12B (multivesicular body subunit 12B)
- NPRL3 (NPR3 like, GATOR1 complex subunit)
- NUDT21 (nudix hydrolase 21)
- RBM15B (RNA binding motif protein 15B)
- SMNDC1 (survival motor neuron domain containing 1)
- WASHC3 (WASH complex subunit 3)

Down-regulated or lower (5):
- CD8B (CD8 subunit beta)
- CR2 (complement C3d receptor 2)
- CYP1A2 (cytochrome P450 family 1 subfamily A member 2)
- EED (embryonic ectoderm development)
- KAT8 (lysine acetyltransferase 8)

Set: CPC015 MCF7 6H-cgk 733-10.0
